MGS262 Human prim myotube diff v undiff GSE26145
Homo sapiens, Enrichr library SysMyo Muscle Gene Sets

Study: GSE26145
Set type: genes differentially expressed in disease samples or models against controls
Resource: http://sys-myo.rhcloud.com/

Down-regulated or lower (186):
ABHD14B, ACTG1, ACVRL1, ADCY3, ADCY7, AHNAK, AKAP7, ALDH3B1, ANKRD13A, ANPEP, ANTXR1, APBB2, ARMC8, ASAP2, ATOH8, BAIAP2L1, BCAR3, BEND5, BNIP3L, BTBD2, CAVIN2, CCBE1, CCNG2, CD200, CDC42EP3,
CDK19, CITED2, CLMP, CMTM3, CMTM4, CNTLN, CPM, CPPED1, CRACR2A, DBF4, DBIL5P2, DPYD, EBF3, EFNB2, ELK3, ELL2, EXOSC9, FBLN1, FBXO36, FGFR4, FHL2, FKBP5, FPR1, FXYD5, GALNT15,
GATD1, GCNT1, GK5, GLUL, GRIA1, GUSB, H3-3B, H3C7, HDAC1, HMGA1, HMGB1, HNRNPD, HOXA5, HOXC13, ID1, ID3, IGF2BP2, IL1R1, IRAK3, IRAK4, IRS1, ITGA10, JADE2, KU-MEL-3, LAMB1,
LEPROT, LINC00294, LMO3, LOC100506730, LOC100506804, LOC100507654, LOC100996419, LOC101059954, LOC101060345, LOC101060422, LOC339894, LOXL1, LRRC37A4P, LRRCC1, LRRK1, LTBP1, LY6G6D, MAOA, MAP3K5, MCMBP, MEN1, MICAL2, MIOS, MIR107, MMP19,
MPLKIP, MT1A, MT1E, MT1F, MT1JP, MT1M, MT1X, MXD4, MYD88, MYF5, NADK, NEBL, NELFCD, NFKBIA, NKAIN3, NLGN4X, NLGN4Y, NMT2, NOG, NPR3, NPTX2, OSBPL10, PACSIN2, PARD3-DT, PCDH9,
PGF, PHC2, PLD2, PLPP3, POGLUT3, POLD3, PREX1, PRKCD, PRKD1, PRR16, PSIP1, PTBP1, PTPRU, PTX3, PXDN, RANBP17, RASGRP3, RBMS2, RBPJ, RPL28, RPL29, RPLP1, RPS6KA2, SACM1L, SHISA5,
SHISA9, SLC16A12, SLC26A4, SLC35D1, SLC35F2, SLC43A3, SLC44A1, SLC7A2, SLC8A1-AS1, SMAD6, SMIM3, SNAI2, SOX5, SP110, SPAG4, SPATA6, SPTLC3, STC2, STXBP6, SUSD5, SYTL4, TAFAZZIN, TBL1X, TBL1Y, TGFBR2,
THEM4, TMEFF2, TRPM3, UHRF1, WARS2, WEE1, ZBTB16, ZBTB25, ZNF169, ZNF22, ZNF395
